Organism: Mus musculus
Source: Enrichr library RNAseq Automatic GEO Signatures Mouse
Set type: genes differentially expressed between conditions of a GEO RNA-seq study

Up-regulated or higher (250):
4930515G13Rik Ackr2 Acot12 Acp4 Acsm1 Adamts15 Adcy1 Adra2c Agt AI182371 Aire Alb Als2cl Amph Angptl3 Ankrd22 Anks1b Aox2 Apol8 Arid3a Art5 Asic3 BC021767 Cadm4 Calcoco2
Calhm4 Calml4 Calr3 Cavin4 Ccdc162 Ccnb1ip1 Cd83 Cdcp1 Cdh24 Ceacam13 Ceacam23 Chp2 Chrm3 Chsy3 Clstn1 Clstn3 Cmklr2 Col11a2 Col2a1 Col9a3 Comp Ct45a Ctsj Ctsm Ctsr
Cyp2c68 D030056L22Rik D630003M21Rik Ddi2 Dmrtc1a Dmrtc1b Dnai7 Dsg4 Eci3 Efcab8 Enpp2 Enpp7 Espnl Fam117a Fam131b Fam163a Fancd2 Fbln7 Flt3 Foxj1 Frmd7 Frs3 Fstl3 Fthl17a Galnt16
Garin1a Gata3os Gcnt1 Glis3 Gm10693 Gm11389 Gm11841 Gm13341 Gm14411 Gm15091 Gm16353 Gm1818 Gm18301 Gm21981 Gm26920 Gm3604 Gm3629 Gm37559 GM43796 Gm4779 Gm6055 Gm6644 Gm8250 Gm8297 Gm8661
Gm9794 Gnat2 Gnb1l Gpc1 Gpr39 Gpr55 Grin2c Gsta4 Gulo Gvin3 Gys2 H2-T27 H2ac18 H2ac8 Hcn2 Hoxa1 Ildr1 Inhbb Inhbc Inpp4b Irs3 Ism2 Itgb1bp2 Itgb6 Itih2
Itih3 Itih4 Itk Kank4 Kcnq4 Kirrel3 Kiss1r Klhl10 Klk6 L3mbtl1 Lrrn4 Lrrc51 Map3k9 Masp2 Mb Mettl21c Mnd1 Myom3 Nap1l3 Ncam1 Ncapg2 Nle1 Nlrc5 Nol4 Nr1i2
Nrbp2 Oas1c Or2q2-ps1 Or55b10 Osmr Patl2 Pcdhga6 Pde10a Pdgfa Peli3 Pfkm Phgr1 Pitrm1 Pla2g4d Pla2g4e Pla2g4f Prdm14 Prkag2 Prl2b1 Prl3b1 Proca1 Prps1l3 Prr35 Prss22 Psd2
Psg-ps1 Psg17 Ptger1 Ptger3 Ptpdc1 Pwwp4a Pyroxd2 Rab15 Raet1d Rap1gap Rasl11b Rbm44 Rhox4c Rnf212 Rpl27-ps3 Sack1h Scel Sct Sec14l3 Sele Sema4c Septin6 Serpina1d Serpinb9h Sgk2
Slc15a3 Slc16a6 Slc1a1 Slc22a15 Slc25a2 Slc25a48 Slc2a7 Slc36a2 Slc4a8 Slc68a2 Slc9a2 Slit2 Snph Sorcs2 Speer4d Spx Stat5a Steap3 Styxl2 Tbx6 Tcfl5 Themis Timp4 Tm6sf2 Tm9sf5
Tmem132e Tmem139 Tmem184a Tmem198 Tnfrsf14 Tpm2 Tppp Trmt112-ps2 Trmt9b Ttc21a Ttc36 Ttll3 Tuba1c Ube2q2l Ugt3a2 Usp35 Vash2 Vmn2r129 Vnn1 Vstm4 Vtn Wdr72 Wnt8a Xkrx Zfp455

Down-regulated or lower (249):
Scn1b, Fut9, Gm7972, Ddc, Aplnr, Dpysl5, Med18, Siglecf, Penk, Cfh, Mgst2, Crabp2, Gm18492, Gm10145, Kcnk2, Clec11a, Glipr1, Adgrf4, Jchain, Rprm, Chst4, Zfp764, Larp6, Dll3, Sohlh2,
Gfi1, Prss29, Guca2b, Cyp3a13, Csf1, Ces2e, Tmprss11e, Piwil4, Pla2g2f, Olfml3, Nxnl1, Ltbp2, Gm16181, Il33, Pkd2l1, Slc6a18, Dppa4, Tdg-ps2, Txk, S100a4, Hs3st6, Cryab, Igfbp6, Cyp2b10, Gucy1a1,
Gm28042, Drc8, Prelp, Tshr, Abat, Xkr5, Rgn, Prap1, Gm6594, Vopp1, Pcp4, Abcb4, Omp, Adamts18, Cltrn, Adgrb2, Rps12l1, Plcb1, Nrg2, Atp2b2, Scn2a, Rhbdl3, Havcr2, Hrc, Nkd1,
Il17re, Lipe, Bag3, Tmprss4, Cd300lg, Gm13597, Snta1, Moxd1, Cryaa, Krt84, Colec11, Tamalin, Hbq1a, Msc, Nphp1, Lipo3, B3galnt1, Synb, Irak3, Smtnl1, Slc16a14, Igf1, Lrat, Tbxas1, Col6a1,
Btnl12, Actn3, Rundc3a, Pfkfb3, Rhox2a, Nptx2, Muc20, Vegfc, Cd55, Aldob, Il2ra, Chrna1, Sybu, Tpd52l1, Popdc3, Ccdc198, Pcdhga5, Cracd, Gm8108, Pir, Klk4, Gpr87, AW822252, Sftpd, Slc5a8,
Timp1, Cd96, Npc1l1, Cd200l1, Ms4a10, Dppa2, Klhl8, Ms4a3, S100a7a, Nudt17, Nrip3, Nxnl2, Arid3b, Pinlyp, Gm9443, Sparcl1, Crabp1, Gstt1, Btnl9, Paox, Abcc9, Pax8, Akr1b8, Klhl3, Mag,
Myl9, Slc2a9, Tagln3, Lrrc31, Pvrig, Tmem71, Or51e1, Pcdhb19, Mov10l1, Sema3c, Aldoc, Tspan8, Tmem267, Clic3, Ntrk1, Mmp10, Arsj, Hbb-bh2, Zfp607b, Sult1d1, Cdh6, Nkain4, Eln, Fcer2a, Gm7887,
Cd200r4, Scube1, Tiparp, Cavin2, Gstm3, Tesk2, Nefl, Dscam, Zscan10, Tmem255a, H2-M9, Mustn1, Fam149a, Upk3bl, Tmsb15l, Dkk3, Prkg2, Napsa, Ccdc85a, Nkx2-3, Crispld1, Erln, Calm4, Fam13a, Cyp4a31,
Tafa5, Rdh12, Lcn4, Zap70, Gm6863, Colq, Slc37a2, Tapbpl, Gm10171, Atp2c2, Fcrl1, Slc49a3, Slc17a4, Cyp2d26, Gm7125, BC002163, Ssbp2, Spns3, Nacad, Trbc2, Havcr1, Serpina1e, Dusp23, Rbp2, Cnga1,
Dzip1, RP23-145I16.3, Tmem213, Mboat1, Elapor1, Crmp1, Scara3, Sack1a, Kcne2, Akr1b7, Csf2rb2, Aqp5, Frmd5, Palmd, Klk1, Plac9, Pigr, Usp17le, Arl4d, Ptrh1, Khdrbs3, Fabp1, Nr2c1, Brpf1

Set: Arid3A Required Mammalian Placenta GSE79638 1
Study: GSE79638
